Organism: Homo sapiens
Source: Harmonizome dataset LINCS L1000 CMAP Chemical Perturbation Consensus Signatures
Set type: small molecule perturbation
Association: gene-small molecule associations by differential expression of gene following small molecule perturbation
Measurement: gene expression by L1000 assay

Increased expression (224):
ACOX3, PAAF1, DERA, PSMB9, GSAP, SNAPC5, STK32B, BTN3A2, DET1, SEC61A2, GALK2, SOAT1, SENP7, EPM2A, BMP2K, TMLHE, TLR3, HLA-DPA1, ARAP2, TRIO, GRSF1, ZNF236, ARHGAP15, SPATA7, WWP1,
ERAP2, SOHLH2, LETM1, BMPR1A, NXPE3, KANK2, POLA1, THNSL1, NIBAN1, ACSM3, GPR85, BTN3A3, TNFSF12, CCDC121, TECPR2, CDC16, APOO, COA3, H2AJ, SORD, ZNF484, RHOQ, STX18, HLA-DRA, C9orf40,
SLC24A1, KPNA5, SP110, CHML, ARHGAP1, TBC1D19, MATN2, EPOR, PMS1, LRRC17, SMUG1, PLA2G12A, GZMA, THAP10, NUDT13, FBXO22, NIT2, RPGRIP1L, UQCRQ, PTER, COQ7, MTM1, SUOX, P2RY14, PCTP,
CPLANE1, HIBCH, FAM186A, NOP10, GUF1, TMPRSS15, ASXL2, KRT10, DGUOK, RAB28, AGA, ST8SIA1, PSG1, MANSC1, KCNAB1, ZBTB3, HLA-DMA, FERRY3, NEK4, SNX24, CNTLN, WIPF1, CTSK, TPK1, KIN,
WASHC3, ECI2, STEEP1, GPR65, AXL, SATB2, CHRDL1, SERPINB1, ZNF174, CD86, MORC1, TMEM258, ZFX, LARS2, ZBTB10, DCAF17, APPL1, ATM, PIGG, SMS, KLRB1, ACTR8, SCUBE2, ZSCAN32, AP3S2,
COX7C, PDE4D, TMEM254, CYP24A1, RBBP7, PCCB, DROSHA, ZNF280D, POLI, PDZRN3, SRBD1, CDCP1, PDX1, CPB1, UBE2L6, KERA, ZNF37BP, SLC35F2, FBXL4, ZNF493, ZNF639, ZNF571, KRABD4, LDAH, LPAR1,
MAN2B2, POP5, NKAPD1, KRT37, TRAPPC11, CORIN, SMIM2, TUSC3, OGFRL1, IQCH, TRMT61B, SPG11, RBM6, MAGEA12, DUS4L, CEP83, CD53, INTS14, FSTL1, ITGB1, CDKN2AIP, ZNF804A, GIN1, COCH, HEATR3,
PLCE1, SP140L, OMD, TMEM140, ABCC10, FASLG, GUCY1A2, PUDP, ZSCAN16, PGGHG, GSTT2, LAMA1, LXN, GYPE, TSFM, TSC22D1, CRYZL1, PLXDC1, PRIM1, TMEM33, NUDT6, MINDY3, COX11, ALG13, CXCL11,
SNHG20, DTWD1, SLC35E3, FIG4, CSTPP1, SMAD3, PPM1B, KLHL23, EPN3, NCOA1, TMEM144, CCDC82, MAGEB1, GLT8D1, SVIL, ZFYVE26, CD2, PLSCR3, R3HCC1L, PTPRC, GNAQ, HLA-DRB1, MCF2L2, HLA-DMB

Decreased expression (324):
PEPD SH2B2 MYBL2 PAK4 PKMYT1 TFF2 SUPT6H CACNG5 LIG1 GET1 BAK1 TMEM259 SUPT5H BLTP2 SGTA AAMP POU5F1B GRB2 GRK2 NCR2 CEBPA SMARCD2 PYGB GSTZ1 TOLLIP
KIFC1 PPP6R1 ABCB8 LMTK2 CYTH2 ENG CDT1 CLDN14 CLPTM1 BIK TNK2 CCDC85B BET1L CTSD PEX2 GSK3A TRAF4 POLD1 CHRM5 CNOT3 MUC6 DDX51 ADAM15 SF3B4 CSK
UBQLN4 MATN1 RANGAP1 HNF1A GPRIN2 TIMP2 ARHGEF1 CDK9 TRABD GFUS TOM1L2 PRCC GABBR2 BCAS4 NOS2 DENND6B ILKAP PTK2B BSG WDR62 CACNB1 HS6ST1 ASS1 GRINA MXD3
EPHB4 GTF3C5 DCAF15 ARID5A CLIP2 DGKZ PNMA3 KMT2B CHAT ATP5F1D GNAI2 ATP1A1 ALOXE3 XRCC3 SAMD4B ANGPTL8 U2AF1 USF2 PTPN6 INTS1 TGFB1 REM1 CASR SLC25A28 DRC4
PRRC2A SNCB TRIM28 SIRT6 SLC25A22 SSBP3 SRPK3 ILRUN RHBG MEG3 C8B FPGS SMARCB1 PDE6G RBM42 RGS3 KDELR1 EDA2R SBNO2 KLF15 GCGR CYP4F2 EEF1A2 CLDN18 CCT3
POU5F1P3 PKD1 STK11 TAF1 TOMM40 CD81 MYBPC3 RPS6KA4 SIKE1 SEC61A1 CEND1 RAPGEF1 GCKR MMP15 CA2 FZR1 NISCH MKI67 RUSC2 MAS1 RARG SASH3 PML UBE2S GJD2
ASGR2 PLD3 GRIK5 DOHH HTR3B CSHL1 B4GAT1 SPHK1 NCLN BRMS1 CARTPT APMAP GFOD2 HSF1 CACTIN SAA4 NOC2L CPN2 SYMPK LRRC41 PLEKHM2 PNPLA2 ISG20L2 GNAO1 E2F1
PRMT2IP MAP1S TSPO2 ORM1 KCTD2 SLC17A9 C6 DBNDD1 PSKH1 KCTD15 IHH SLC6A20 NCOA3 PRSS53 SYN1 GH2 ZNRF4 TMEM59L BTF3P11 ZIM2 AKIRIN1 AGT SBF1 EPS8L3 COL11A2
TRIM15 RHOG AUP1 OGFR TNFRSF10D SNAI1 LGI2 DDX49 ATP13A2 CRYBA4 ARHGAP35 ACOT7 CCT8 HYAL1 NPFFR1 COLQ CDC34 LRP3 GRIN2C SPI1 PPP6R3 CBX6 TACR3 MAP4K2 ZDHHC3
RALGDS PSMD13 EMILIN1 SMCP TESK1 PHKG2 USP5 TRIM31 VPS51 SSTR3 CLCNKB CDKN1A NKRF RASA3 TOX4 BMP7 RDH16 ENTPD6 TDO2 PIK3R2 SLC25A10 RAB14 NPDC1 BMX MMP10
INTS15 GPX4 KLHDC3 PFKL CDK5RAP2 GRIN2A BLMH ARHGEF11 FCN3 CYP1A2 RGS6 DYRK1A ARMC6 HPD TFF1 CXXC1 PSAP ARL6IP4 EIF4G1 DEAF1 MRTFA COPE WASL TM4SF5 PRRC2B
RBM38 PODNL1 GMIP GTF2F1 CNNM1 CARS1 LAT2 ZNF335 ARMC7 HAPLN1 TAOK2 ARID3B POTEKP HPX NRBP1 PAPSS2 CLASRP PGPEP1 BMP10 GP9 MEF2D CALB1 EXTL3 ZNF219 TMED9
GLRA2 MYDGF ANAPC2 SLC13A4 TNFSF18 ADGRL1 ASCL3 LENEP HNRNPL APCS CLDN9 SEMA6B ZFP36 DPY19L1 FOXI1 C8A GPC1 AKAP6 HSPBP1 GAS8-AS1 STARD3 SYP SZRD1 PPIG

Set: BRD-K28720546
